Gene list: progressive myoclonus epilepsy DOID-891 mouse GSE47516 sample 518
Species: Mus musculus
Database: Enrichr library Disease Perturbations from GEO
Study: GSE47516
Set type: genes differentially expressed in disease samples or models against controls
Resource: http://www.ncbi.nlm.nih.gov/geo/

Up-regulated or higher (261):
2310039F13Rik, 2700089I24Rik, 2900079G21Rik, 2900084O13Rik, 4432414F05Rik, 4930515I15, 4930532J02Rik, 4930564C03Rik, 4930588G05Rik, 4933427I22Rik, 5031426D15Rik, 5730416O20RIK, 5830400J07Rik, 5830432E09Rik, 5930405F01Rik, 6330412A17Rik, 6430562O15Rik, 6430597G12RIK, 6720462K09Rik, 9130015G15Rik, 9230108I15Rik, 9530059O14Rik, 9630050E16Rik, A230058F20Rik, A230103L15Rik,
A330084C13Rik, A630081D01Rik, A930035E12RIK, Abcc3, Acot4, Actl6b, Adam11, Adamts18, Adat2, Adgrb1, Agt, AI118078, AI314604, AI956758, Akap8l, AL023051, Aldh1a1, Alkbh3os1, Amer2, Amer3, Ap2a1, Arhgap45, Atp1b2, Atp4a, AU019559,
Baiap3, C030009O12Rik, C030013E06Rik, C030026M15Rik, C1ql1, C530020B09Rik, Ca4, Cacna2d3, Cadm3, Camk2n2, Carmil3, Cartpt, Ccl27al, Ccl27b, Cd74, Cdh13, Cdh22, Celf4, Cep83os, Chd7, Chst11, Ckmt1, Cldn11, Clta, Cnmd,
Coro2b, Cyb5r1, D12Ertd673e, D4Ertd264e, D630036G22Rik, D7Ertd316e, Dctn5, Ddx3y, Deaf1, Dgkk, Dnajc25, Dnm1, Dpysl2, Drd2, Eef1a2, Eif2s3y, Eno2, Enpp6, Ephx4, F630007L15Rik, Fam177a, Fat2, Fgf21, Fndc5, Gabra6,
Gabrb1, Gabrd, Gal3st1, Garnl3, Gfra4, Gm15527, Gm16527, Gm19451, GM19858, Gm5485, Gm6030, Gng13, Golga7b, Gpr37, Gpr37l1, Grik5, Grin1, H2-K1, H2-Q7, Hoxa5, Hoxb5, Hoxb5os, Hoxb6, Hoxb8, Hoxd4,
Hsd11b1, Ifitm10, Igsf6, Il16, Il23a, Kcna1, Kdm5d, Kifc2, Klk1, L1cam, Lamp5, Ldoc1, Lgi3, Lgi4, LOC100503244, LOC552904, Lrfn3, Lrrc20, Mal, Mal2, Marchf11, Mast1, Meg3, Mesp1, Mgat5b,
Mir138-2, Mirlet7b, Mobp, Mog, Mpeg1, Mt3, Mag, Mtch1, Mybpc3, Myl6b, Ncan, Necab3, Nefh, Nfasc, Nfix, Ninj2, Cnp, Ntsr2, Nudt19, Omd, Opalin, Ovgp1, P4htm, Pacsin1, Parm1,
Pcdh9, Pcsk1n, Pgcka1, Pglyrp1, Phyhip, Pllp, Plp1, Plpp4, Pop4, Ppp3r2, Mbp, Prima1, Prkce, Prph, Pvalb, Pym1, Ramp3, Rbfox3, Reep2, Reep6, Resp18, Rgs8, Rhbdl1, Rnf112, Rnf148,
Rnf208, Rph3a, Rpl3l, Rtn1, Rundc3a, Ryr2, S100b, Cabp1, Samd12, Scaf1, Scg2, Scn1b, Scrt2, Sema3g, Serpina3n, Shf, Sirt2, Slc17a7, Slc24a3, Slc25a23, Slc2a6, Slit3, Sncg, Snhg11, Sowahb,
Spen, Spock2, Sst, Susd2, Syt12, Tcra, Tecpr1, Thy1, Tmem121, Tmem151b, Tmem163, Tmem278, Tmem62, Tmem63c, Tppp, Tprn, Trmt9b, Tspan17, Tspan4, Ttc9b, Tubb4a, Txnip, Ugt2b35, Ugt8a, Uty,
Vamp1, Vsnl1, Vwa5b2, Wnt4, Xlr3b, Xlr4c, Ybx2, Ypel4, Zbtb8b, Zdhhc22, Zfp653

Down-regulated or lower (339):
130004C03, 1700012B09Rik, 2310014F06Rik, 2310076G05Rik, 2610021A01Rik, 2810408I11Rik, 4833412E19Rik, 4930579G24Rik, 5530402H23Rik, 5530601H04Rik, 6720407P12Rik, A2m, A930035D04Rik, AA407881, Abca4, Abcc4, Ackr3, Acot1, Adrb2, Agfg2, Ahsp, Alas2, Alg13, Ano6, Aqp1,
Arf6, Ascl1, Atp10d, Atp1a1, Atp7a, B230114P17Rik, Baz1a, BB182297, BB211804, Bbs1, Bbs5, BC034090, Bicc1, Bmi1, Brwd3, Btd, C230014O12Rik, C79242, Ca12, Ca14, Caap1, Calml4, Capsl, Casp8ap2, Cat,
Cbln1os, Ccne2, Ccng1, Ccpg1, Cd59a, Cdc6, Cdh11, Celf3, Cenps, Cep170, Cfap119, Cfap126, Cfap141, Chek2, Chmp1b, Chtf8, Cldn2, Clic6, Coch, Col3a1, Col4a5, Col5a2, Col6a1, Col8a1, Col8a2,
Colec12, Crlf2, Crybg3, Cstb, Cwf19l2, Cxcr4, Cyb561, Cyp26b1, D4Ertd76e, D9Wsu90e, Dancr, Defb11, Dnajb9, Dock7, Dpp6, Dtl, Dusp6, DXErtd242e, Dynlrb2, Ecrg4, Ect2, Lbp, Eif2s3x, Elmod2, Emp1,
Enkur, Enpp2, Eomes, Esco2, Etfbkmt, Etv5, Exosc1, Fam167a, Fam204a, Fam216b, Fam241b, Fam47e, Fap, Fastkd1, Fat4, Fhod3, Fkbp9, Fli1, Folr1, Foxj1, Frem1, Fubp3, Fxyd1, Gas2l3, Gm12669,
Gm14288, Gm14434, Gm1976, GM20034, Gm2223, GM5085, GM6453, Gpx8, Gsx1, Gt(ROSA)26Sor, Gtpbp4, H19, H2bc4, Haus6, Hba-a1, Hba-x, Hbb-b1, Hbb-b2, Hfe, Higd1c, Hmgn5, Homer1, Hsd11b2, Hspa4, Hspb6,
Htr2c, Ift80, Igf2bp2, Igfbp2, Il22, Il33, Isg20l2, Islr2, Jpt2, Kbtbd7, Kcne2, Kcnj13, Kdelr1, Kdm6a, Klhl4, Krt18, L2hgdh, Lamp2, Larp4, Lats1, Lig4, LOC100504952, LOC100505062, LOC552873, Lratd2,
Lrif1, Lrrc23, Lrrc58, Lum, Mab21l2, Manf, Matn2, Max, Mbtps2, Mcm4, Mcm6, Mdfic, Mei4, Mest, Mex3b, Mex3c, Mir17hg, Mirlet7d, Mkrn3, Mlf1, Moxd1, Mpst, Mrc1, Mtm1, Mtmr4,
Myo7a, Myocd, Nbeal1, Nckap5, Neurod6, Neurog2, Nid2, Nme5, Npm3-ps1, Nudcd2, Nxt2, Ogn, Olfml1, Otx2, Pacrgl, Pbdc1, Pcdh8, Pcdhb16, Pcdhb17, Pcdhb20, Pcdhb21, Pcdhb22, Pcdhb3, Pdcl, Pdgfc,
Perp, Phldb2, Pi4k2a, Pkdcc, Plce1, Plekhg2, Pls1, Postn, Ppfibp2, Ppil6, Ppip5k2, Ppp1r3b, Prkaa1, Prkd1, Prps2, Prr32, Psmd10, Rab5c, Rad1, Rai2, Rbm12b2, Rbp1, Rhoj, Rlbp1, Rnpc3,
Rps4l, Rraga, Rsph1, Scpep1, Serpina1a, Sgms2, Spp1, Shroom4, Shtn1, Slc16a12, Slc16a2, Slc18a2, Slc25a24, Slc31a1, Nat2, Slc4a2, Slc4a5, Slc6a15, Slc71a2, Slit2, Smim45, Snord47, Snx33, Sos2, Sostdc1,
Sowahc, Sp3, Spa17, Spin4, Spint2, Spmip6, Spsb4, Srsf10, St6gal2, Stil, Sulf1, Syt16, Taf15, Tafa2, Tasor2, Tceanc, Tent5a, Tgfbi, Thbd, Tmed10, Tmem123, Tmem168, Tmem39b, Tmem47, Tnfaip6,
Tox3, Trpd52l3, Trpm3, Ttc39a, Ttr, Tubb2a-ps2, Tvp23b, Ube2t, Ugt1a10, Unc5d, Usp9y, Vat1l, Vgll4, Vim, Wdr86, Wfdc2, Wfikkn2, Wif1, Wsb1, Xist, Zbtb11, Zcchc10, Zfp110, Zfp119a, Zfp141,
Zfp146, Zfp229, Zfp326, Zfp36l1, Zfp58, Zfp65, Zfp931, Zfp935, Zfp960, Zfyve16, Zic2, Zscan29, Zswim3, Zzz3
